# Hydrocortisone-Valerate

Organism: Homo sapiens
Source: Enrichr library LINCS L1000 Chem Pert Consensus Sigs
Set type: genes differentially expressed after treatment with a drug or compound
Resource: https://maayanlab.cloud/sigcom-lincs/#/Download

Up-regulated or higher (249):
ABCA3, ABLIM1, ABLIM3, ACAA2, ACKR1, ACSL1, ACSL5, ADAMDEC1, ADGRG2, ADH1B, ADH1C, ADIPOQ, ADIRF, AHNAK2, AKR1B1, ALDH3A1, ALDH5A1, AOC3, AREG, ARPC1B, ASAH1, ASPN, ATP5F1E, ATP6V1D, ATRAID,
BRD7, BTN3A2, BTN3A3, C1QA, C1QB, C1R, C3, C7, CA12, CADM1, CAP2, CARMIL1, CASP7, CAV2, CAVIN1, CCL18, CCL20, CCL5, CD163, CD36, CD38, CDK5R1, CEBPD, CFB, CFD,
CFDP1, CLIC5, CLU, CNDP2, CNPY2, CNR1, COL4A6, CP, CPE, CPM, CRYAB, CTSA, CTSC, CUEDC2, CUL1, CUTA, CXCL11, CXCL13, CXCL14, CXCL9, CYP24A1, CYP4B1, CYTIP, DDHD2, DERL1,
DLD, DUSP3, ECHS1, EDN1, EFNA1, EIF1AY, ELK3, EMX2, ENOSF1, EPB41L3, EPCAM, ESD, EYA2, F8, FABP4, FAM149A, FBXO11, FGF9, FGG, FKBP5, FLRT3, FOXO1, GALNT11, GOLGA8A, GPC1,
GPI, GPM6A, GPR171, GPR183, GPX3, GRB14, GRIA2, HARS2, HDDC2, HLA-DMB, HLA-DPA1, HLA-DPB1, HP, HPRT1, HSD11B2, ID1, IFT57, IGF1, IL18, INHBB, JCHAIN, KCNJ15, KCNK1, KCNK3, KDM5D,
KRT18, KRT19, LAMA5, LAMB1, LAPTM4B, LGALS3BP, LPCAT1, LPL, LXN, MAOA, MATN2, MBD2, MCTP1, MECOM, MEOX1, METRN, MGAM, MGP, MRPS16, MRTFB, MS4A4A, MSL1, MUC1, MXI1, NCAM1,
NDUFA7, NDUFB2, NDUFS8, NEDD9, NELL2, NETO2, NFKBIA, NIP7, NME4, NMU, NPTX1, NPY1R, NR2F6, NRCAM, NRN1, PAN2, PDCD4, PDE4D, PDE9A, PDK4, PDLIM1, PLTP, PNMA1, POGLUT2, POLR2I,
PPOX, PPP1R1A, PPP1R9A, PPP3CA, PRDX4, PRKAR2B, PRKX, PSMA7, PTGER2, PTHLH, RAI2, RARRES2, RASA4, RBM34, RGS1, RHOBTB1, RPL26L1, RPS4Y1, SAT1, SCARB2, SELENOP, SERPINE1, SERPING1, SETD6, SFTPD,
SLC26A2, SLC26A3, SLC39A4, SLC39A8, SLC3A1, SLC6A15, SLC6A8, SLCO2A1, SLPI, SORBS3, SOX17, SPARCL1, SQOR, STAB1, STAT1, STN1, STUB1, SULT1A1, SYNPO, TAP1, TDP2, TFPI2, TLE2, TM9SF3, TMEM106B,
TMEM131, TNFRSF17, TNFRSF1B, TNFRSF25, TNIP1, TP53, TSC22D1, TSC22D3, TSPAN12, TSPAN13, TSPAN4, TWNK, TXNL4A, UCHL1, USP13, USP22, VPS28, VSIG4, VTI1B, VWF, ZBED2, ZBTB16, ZG16, ZMYND8

Down-regulated or lower (241):
ACAT2 ACTB ADAMTS5 ADGRG6 ALDH1A2 ANXA1 ARHGAP26 ARHGDIB ARMCX1 ARMCX2 ARMCX3 ARMCX6 ASCL1 BAALC BBOX1 BMP4 C4BPB CA2 CALML5 CALR CAPG CAPN3 CCL22 CD1A CD1B
CD1E CD55 CD99 CDC20 CDSN CEMIP CENPE CHAC1 CHD9 CHI3L1 CLIC4 CLTB CNIH1 CNPY3 CNTRL COL9A2 COLEC12 COPS7A CORO1C COX7A1 CRABP1 CSRP1 CTH CTSK CX3CR1
CXCL8 CYB5R2 CYCS DAPK1 DDIT3 DENND5A DLK1 DNAJB1 DNAJB6 DOK5 DUOX2 EDNRB EFHD2 EGR3 EIF5 ELOVL5 ENPP2 EPHB3 ERBB3 ETNPPL EVI2A FA2H FABP7 FADS1 FANCL
FCER2 FGR FLG FN1 FRY GAB2 GABRP GALNT6 GDF15 GEM GJB1 GLS GSPT2 HAL HEPH HMGCS2 HMOX1 HNMT HOXD1 HSD17B12 HSP90AA1 HSPA1A HSPA2 HSPA4L HSPA6
HSPA8 IER3 IFI16 IGFBP3 IGSF1 IL13RA2 IL17RB IL1RN IL20RA INPP5F INSIG1 ISL1 JAM3 KAZN KCNJ2 KCNN4 KCTD5 KLK10 KLK11 KLK6 KLK7 KRT1 KRT15 KRT23 LAMA4
LCK LEF1 LIMA1 LYPD3 LYST MACF1 MAN2A1 MAP1A MAP4K4 MAP7 MCM5 MEIS2 MELK MIA MINDY1 MKNK1 MMP12 MYB MYBPC1 MYO1E NCF2 NCK1 NDRG4 NEK7 NES
NKX3-1 NPAS2 NRGN NRIP3 NTRK2 OLFML3 OSBPL3 PBX3 PDE4B PEA15 PELI1 PIEZO2 PLEK PLEKHB1 PNKP POSTN PPFIBP2 PPIF PPP1R3C PRDX1 PRKCA PRPF4 PRUNE2 PSAT1 PSG5
PSMD13 PTGIS PTPRD PTX3 RABGGTB RAP1GAP RAPGEF5 RASGRP3 RECK RRAS2 RTN2 S100A7 SC5D SERINC5 SERPINB5 SERPINB9 SF3A2 SGK1 SLC11A2 SLC12A2 SLC2A1 SLC2A3 SLCO4A1 SMCO4 SNAP23
SNCAIP SOCS1 SOX10 SPRR2B SPRY2 SQSTM1 SRC STC2 STK38L SULF1 SVIL SWAP70 SYNJ2 SYNM TAF15 TBX3 TCN1 TESK2 TFAP2C TFRC TGFBR3 THBS2 TIMM9 TIMP3 TJP2
TLE4 TLK2 TLR4 TMEM158 TNFRSF11B TNFSF4 TOB1 TRAF4 TSPYL5 TTLL4 UBE2E1 UBR4 VCL WDTC1 WEE1 XPO7
